Gene set: DAZL
Species: Homo sapiens
Database: Harmonizome dataset LINCS L1000 CMAP CRISPR Knockout Consensus Signatures
Description: deleted in azoospermia-like. The DAZ (Deleted in AZoospermia) gene family encodes potential RNA binding proteins that are expressed in prenatal and postnatal germ cells of males and females. The protein encoded by this gene is localized to the nucleus and cytoplasm of fetal germ cells and to the cytoplasm of developing oocytes. In the testis, this protein is localized to the nucleus of spermatogonia but relocates to the cytoplasm during meiosis where it persists in spermatids and spermatozoa. Transposition and amplification of this autosomal gene during primate evolution gave rise to the DAZ gene cluster on the Y chromosome. Mutations in this gene have been linked to severe spermatogenic failure and infertility in males. Two transcript variants encoding different isoforms have been found for this gene. [provided by RefSeq, Jun 2010] (NCBI Entrez Gene Database, 1618)
Link: https://ncbi.nlm.nih.gov/gene/1618
Set type: gene perturbation
Association: gene-gene associations by differential expression of gene A following perturbation of gene B
Measurement: gene expression by L1000 assay

Increased expression (250):
HOPX, FGFR3, RPS4Y1, S100A8, DACH1, ADO, NFATC3, DNAJA3, LGR5, BIRC5, SPARC, RAPSN, XPO7, AQP3, SPRR1B, ANOS1, DCXR, ALDH3A2, MAP7, CHI3L1, KIF20A, IMPA2, IDH2, FTO, SDC1,
BGN, SFN, DPYSL3, CXCL14, KRT16, FASN, PRDX2, FBP1, TRMT5, PAFAH1B3, AKR7A2, GSTT1, HYOU1, PKM, RNASEH2A, LRBA, GPSM2, HBB, FOXM1, S100A9, NEBL, CRIP2, DKK3, LYPD3, NR2F1,
SELL, EPAS1, AURKB, PRKDC, HMGB3, UNC13B, BEX1, ACAT2, AUTS2, LMO3, LTA4H, DIRAS3, CACNA2D2, NELL2, DHCR7, S100A2, CTSK, B3GNT1, CIT, WNT5A, NT5DC2, ASF1B, KRT6A, MLEC, GANAB,
CCNF, TP53, LY6D, CADPS2, NCAPD3, VPS72, NUSAP1, ABHD2, DHCR24, DMD, MANSC1, GZMB, FABP7, MYBL1, MYBL2, CSK, MNDA, PGD, FANCL, CBR4, RANBP1, CLIC3, ENO2, GPM6A, KRT1,
NDRG3, TMSB15A, SNAP25, GATD3, TPX2, PCSK1, PPL, SRSF1, OGFOD3, OLFM4, CDC25B, DLGAP5, HADHA, TCEAL1, PBX3, CCNA2, SPOCK2, PCP4, SF3B3, GSTA4, NCKIPSD, SLC47A1, CX3CL1, IL27RA, APLP2,
CLCA2, FCER1A, HMG20B, KIF15, KRT6B, PLCB3, CLEC7A, CHKB, PRMT1, EIF2AK2, TMEM45A, MTHFD1, POLR2L, LIG1, CDC42EP3, COL1A2, PCSK1N, TK1, P4HB, DLK1, PRUNE2, LEPR, FOXC1, KLHDC3, GPI,
CDCA4, NRGN, TECR, SRPRA, EMP2, SPINK5, EPHB4, GOT2, EXPH5, HDAC6, KIF4A, GPD1L, KRT5, NCAPD2, MCM6, PCYOX1L, SPRR1A, CCL2, SLC35E2B, TEAD4, TLE4, RNF167, PRC1, PRF1, SNRPA,
PRKCA, KIF18B, MAP3K5, P4HTM, CA9, THYN1, PRPF19, LBR, PCLO, ENPP4, RNASE6, COL4A3, ZNF274, ACACA, ANP32A, SLC25A11, ACP6, GLO1, MCM5, ENG, FEN1, NTRK2, SLC38A10, PFKL, SMC2,
PIN1, SORBS2, H2AX, ILF2, LYZ, ATP8A1, GIMAP4, STUB1, PRPF4, FERMT1, PRKD3, TPI1, HAUS4, PSIP1, UNG, ADCY2, ICMT, HPF1, KCNK3, LRIG1, ERBB2, CXADR, PRPF8, H1-10, PHB2,
SPINT2, WDR7, TIMELESS, CASP1, RRM1, TMEM109, MCM2, RAB25, ZMYND11, NCAPH, UQCRC1, IARS2, QPCT, THAP12, SLC2A4RG, TYRP1, S100A7, RADX, KDM1A, SDC2, RCN2, TMEM47, LIMCH1, EPHB2, ID1

Decreased expression (247):
HSPA1A, HSPB1, CHAC1, IFI27, HERPUD1, CXCL8, IER5, TFPI2, PLK2, HMOX1, MBOAT7, CDKN1A, ASS1, ATF3, ISG15, SAT1, HSPA2, DHRS2, TIPARP, DDIT3, IFI6, RPS27L, IGF2BP3, GPRC5A, ISG20,
MT1X, KLF6, CPM, SSBP2, HSPA6, SNAI2, SPINK1, ZNF281, SERPINB2, DKK1, GADD45A, RRAGD, IFIT1, DUSP5, MAP1LC3B, RRAGC, SPON2, MT1G, BIK, KLHL24, CFB, F2RL1, ADM, MIR22HG, CXCL13,
MGLL, GULP1, LRRFIP1, PPP1R15A, CRYAB, POSTN, CA12, ZMAT3, HSPH1, MAP4K4, SLC38A1, MT1E, PLAAT3, ATP6V1D, NT5E, MT1H, SLC30A1, AMIGO2, IL6, ASNS, SGCE, CCL20, LHFPL2, SWAP70, MT1F,
TUBB2A, SP100, MX1, POU2AF1, H2BC5, MAFG, RELB, LSM5, SPATS2L, SERINC1, IGF1R, CKS2, FXR1, SLC38A2, PMAIP1, COL15A1, EGR1, APOD, AREG, MVP, SERPINA5, PROM1, MT1M, RAB9A, IL6R,
BEX4, NEU1, KRT19, LIF, IGF2BP2, SERPINF1, MT1HL1, PEG10, NAT1, IRS1, SLC7A11, CRK, RNF7, ATP6V1C1, ATP2B1, GDPD3, TNFSF10, SRPX, SEC62, BTG1, G0S2, MDM2, MRPL18, SCGB2A1, ANKRD11,
LAMTOR3, SQSTM1, SCGB1D2, MT2A, CCNG2, MMD, IFIT3, PTP4A1, TIMM22, RND3, ANXA1, ZNF91, METRN, LXN, UGCG, HSPE1, PFDN4, H2AC6, SSX1, CD55, INPP4B, TAP1, C21orf91, MITF, DEFB1,
TSC22D2, STC1, KIN, DNAJB9, ARMCX3, RABGGTB, AKAP12, HOMER1, NPIPB3, FN1, JARID2, VEGFA, BIRC3, CXCL2, CHIC2, SPRED2, TNFAIP3, TARS1, MYC, TNFRSF17, SLC19A2, MXRA5, CTSH, GAS6, PELI1,
OSR2, GREM1, SLC1A1, GCNT3, ZBTB10, RAP2B, FGB, JMJD6, SERPINA3, TAF9, SMURF2, RTCA, BTG2, PPARG, P4HA2, PLIN2, LIMS1, CNOT4, GOLT1B, TXN, CTSL, NPC2, PLOD2, ZNF160, FTH1,
MZB1, SSR3, DNAJB1, NFKBIA, PPP2CB, ZNF394, BTG3, ITM2C, DUSP10, ZNF721, SLC3A2, WSB1, WBP4, RAB8B, MYO1B, RSRC2, AIM2, GPR137B, TSC22D1, TWF1, H1-2, ANKRD28, UBE2B, NID2, ERBIN,
GPRC5B, SGK1, FEM1C, FOXO1, ELF1, GOLGA8A, ARHGEF2, SPAG9, SLC35D1, PPP1R16B, RNF6, PARP12, DAAM1, RAB11FIP1, CFD, HTR2B, POLR2D, ABHD3, GMFB, LGALS3BP, GDF15, ARMCX2
